Gene set: A549 PJ34 10UM 24H
Species: Homo sapiens
Database: Enrichr library Sciplex Drug Perturbation Signatures 2025
Set type: genes differentially expressed after treatment with a drug or compound
Resource: https://jaspar.elixir.no/

Up-regulated or higher (500):
CXXC1, KIF13B, UVRAG, MAD1L1, EIPR1, HSP90AA1, JUP, EIF3H, CTSL, TOP2A, MYL12A, RPS23, KDM5A, AKR1C2, SNRPA, ATP6V0E1, BRD1, AKR1C1, CEP192, MTRFR, JAK1, FAM120C, MRPL30, CEP78, TCERG1,
STAU2, TTLL10, CYB5B, HMGA2, MGLL, FBH1, IKBIP, CEACAM6, MPG, DHTKD1, KBTBD2, COMMD1, TOPBP1, CASK, RASAL2, SQSTM1, S100A6, ZFR, EEF1B2, ELOVL6, LDAH, BICD2, SLC15A4, CHD4, PGRMC2,
GALM, GFM1, CBFA2T2, MYO1B, YWHAZ, THSD7A, ATP2B1, UBE2G2, NPAS2, EXOC6B, ACACA, FIGN, EVPL, ITPRIPL2, FCF1, PICALM, CAMK2D, AKR1C3, XPO4, TSR1, HMGCS1, FLYWCH1, MTCH2, NAA38, WDR4,
FAT1, DLGAP3, PCDHB16, ACLY, ELF3, ATP5MF, CANT1, MYLK, NPM1, NAAA, TBC1D16, RAD51B, PCYOX1, ARHGAP35, TMEM43, EIF4E, CPLX2, COBLL1, MAP2K4, CARS1, PRIM2, ATRX, KPNA1, RAB10, PPP2R5A,
SMU1, TRIM66, ADAM9, CLIC1, HEATR5A, ESF1, TBC1D14, GCLM, PTEN, ARID4B, EVI5, DENND4A, UBL4A, PLS3, SRPK2, PTPRM, UBTF, HSD17B12, COPB1, SLIT3, ADAM15, IGFBP4, AURKB, SH3KBP1, CMIP,
ST8SIA4, SLC2A1, LPIN1, VGLL4, PPIA, LARGE1, SLC7A11, NUP155, SDHC, MGST1, TRIM33, ATAD5, TUBD1, HIF1A, MYO1E, VPS4B, PPIP5K2, KIF23, RNF145, CEP170, PDE7B, S100A4, PCM1, PTPRG, WWP1,
RPAP1, CMPK1, PKM, NCAPD2, LCLAT1, FRMD3, SLC3A2, BUB1, ZC3HAV1, FOXM1, EP400, SLC38A2, FGD6, VKORC1L1, TMEM41A, EVA1C, MEGF9, PLXNB2, ONECUT2, ACAD10, CCM2, IWS1, NAPEPLD, KPNB1, ANKRD28,
PRKAR2A, NUAK1, KIAA1958, WWTR1, CCNT1, TASOR2, APOOL, TOP3A, SEC24A, PMS1, GUSB, RPS19, KRT7, ABTB3, PTGR1, RRP1B, ADAM10, AKR1B1, GPRC5A, MAP3K8, TGOLN2, ACSF2, TFPI2, KIF2A, PROCR,
WNK1, PUS7, PDZD8, NUAK2, CD151, CLEC16A, UNKL, SLC44A1, MACF1, TSG101, RNF38, PDK4, TNS3, AKR1B10, PARN, TSC22D1, FLRT3, GCLC, BPNT2, TOB1, UQCRC1, SLCO3A1, UGDH, FNBP4, LMAN2L,
CTDSPL2, SANBR, IGF2BP1, ANKRD11, PPP1R12A, KLHL18, CUEDC1, ZNF407, TM4SF20, CSNK2A2, PPP2R2C, ACYP2, ALDH3A1, ANXA1, ADIPOR2, CABYR, EPAS1, SYNE2, ASPM, IL1R1, ATP1B1, AURKAIP1, RHOC, TNFRSF1A, VASP,
IDH1, LDHA, PRSS23, DEGS1, RIPK2, HMGA1, SLC20A1, PES1, KIF3A, HECW1, NOCT, CMTM4, AFG2A, SLC25A13, CA12, CRTC3, SFPQ, RBL2, DSTN, ANLN, CCT3, SCD, E2F3, EREG, UNK,
RBBP6, CTDSPL, SLC7A5, BAIAP2L1, RSPO3, SMYD3, XRCC2, RNF34, ORC5, SASH1, XRCC6, HADHA, ARHGAP18, NQO1, DYRK1A, CLPTM1, NEK7, ACSL3, SETD7, TMEM156, MAP3K14, FTH1, GSR, PERP, MBTPS2,
USP32, USP15, LASP1, ACTN4, DGKE, FRS2, POLR2E, GAPDH, NCOA3, SRRM2, COASY, SRFBP1, YME1L1, DHCR7, STK39, DCBLD1, EMP2, SYT1, RDH11, ERMP1, SCARB1, HSPB1, SHLD2, DNAJA1, FLII,
MAML3, ALDH1A1, CCDC150, CENPF, SMG1, NUB1, RAB3GAP2, ANXA2, AMIGO2, GARRE1, ATL2, USP14, CENPP, DDX5, FERMT2, ALDH3A2, CD44, ITSN2, SLC4A2, KIF5B, FANCI, PUM3, SLC19A2, GTF3C1, STK24,
SERPINE1, KIF4A, EPB41L1, HDAC7, LARS2, SIK3, MMP24OS, ARHGAP11B, DST, CYP4F3, CYP1B1, PLEKHH2, CD320, CENPE, SYNJ2BP, CEP350, ARID1A, UBE2L3, SHMT1, SLC25A25, PRKDC, CNDP2, RNF213, SEC63, GGNBP2,
AVL9, ARL4C, PRRC2B, PDXK, KIF3C, CATSPERE, ABCC1, PIEZO1, GLIS3, FAM168A, HMOX1, NOP58, DNM1, COX6B1, CPNE4, NRCAM, SNRPD2, RFX7, TMEM161B, KIF21A, MECP2, ZSWIM6, OPA3, NDUFAF2, BCAP31,
PDE8A, MUSK, TNPO1, AKAP13, WDR45, DDX23, CHMP2A, PNPT1, MGAT5, AURKA, ABCC2, NHSL1, ZBTB35, PITPNA, ELP4, MAP1B, TEAD1, RNF168, FKBP4, UNC5D, TMPRSS4, KIF1B, YWHAG, RNFT2, HNRNPLL,
TSGA10, PRPF38B, DHRS7B, LDLRAD4, AOPEP, BTRC, CBX6, ASTN2, TXNRD1, DHX34, VDAC2, ARHGAP29, BRI3BP, PDLIM5, EDN1, TKT, ZNF217, MMS22L, TMEM87A, BAZ2A, PKN2, GINS4, SMURF2, PTBP1, PIGL,
MYBL2, CCT7, TRERF1, OSGIN2, CST3, CEP89, SLC35B4, ATP1A4, GCNT2, GTF2IRD1, IPO5, NT5C2, KCTD1, TOR1AIP2, SQLE, CDK17, TRAM1, KLHL5, MRTFA, ENO1, ARL2, SIPA1L1, KTN1, GLS2, ZFP36L1,
GMPS, KANTR, KIAA0319, ARMC9, CRY1, SNX17, PCDH9, PCMTD1, FAF2, KIAA0319L, LAMP1, SMYD4, CERS6, EEF2, TGIF1, NUP214, GOLGA4, NFE2L2, SCAMP1, NOP56, UBAP1, TENT4B, AVEN, MICAL3, NRDC

Down-regulated or lower (500):
AARS1, ABCC3, ABCD3, ACACB, ACTG1, ACTN1, ADD3, ADGRG6, AGAP1, AGPAT3, AGR2, AHI1, AK1, AKAP1, AKT3, ALDH7A1, AMBRA1, ANK3, ANKMY2, ANKRD27, ANTXR1, ANXA13, ARHGAP26, ARHGAP32, ARHGAP42,
ARHGEF12, ARHGEF28, ARL15, ASH1L, ASXL1, ATG4B, ATL3, ATM, ATOSA, ATP5MC2, ATP6AP1, ATP6V0A1, ATP6V0D1, ATRN, ATXN2, ATXN3, BCAS3, BCL2L1, BCL9L, BICD1, BMP6, BMPR1B, BRAF, BRWD1, C5,
CACNA1D, CACNA2D1, CACNG8, CAMK1D, CAMSAP2, CAPNS1, CAVIN1, CC2D2A, CCAR1, CCDC146, CCNL1, CD55, CDC42BPA, CDC42BPB, CDK8, CFH, CHFR, CLASP1, CLASP2, CLU, CNKSR3, CNTN1, CNTNAP3B, COA1, COL26A1,
COL5A2, COX5A, CRIM1, CSGALNACT1, CTPS2, CTSD, CUX1, CYTH3, DAD1, DCAF10, DDX17, DENND1A, DENND5B, DGKD, DHX32, DHX36, DIAPH2, DIP2B, DIP2C, DKK1, DMXL1, DNAJC22, DNAJC7, DNM1L, DNMT3A,
DOCK1, DOCK5, DPP9, DYNC1H1, DYNC1LI2, ECD, EDARADD, EHBP1, EHMT1, EIF3A, EIF3K, ELF2, EML2, EML4, ENOSF1, EPRS1, ERBB3, ERC2, FAF1, FAM107B, FAM117B, FAM193B, FAM222B, FBXL17, FBXL20,
FBXO28, FBXW4, FGA, FGB, FGFR1, FGG, FLNB, FMNL2, FN1, FOCAD, FOXK1, FOXK2, FOXP1, FRAS1, FSTL4, FXYD5, GABRB3, GAK, GALNT11, GBE1, GFPT1, GGA2, GLDC, GLG1, GLYR1,
GNAQ, GOLPH3, GPATCH8, GPCPD1, GPRIN3, GPS2, GRB2, GRK5, H3-3B, HACD3, HDAC8, HDLBP, HIP1, HPCAL1, HSPA9, HSPD1, IARS1, IFNAR2, IGF2BP2, IGF2BP3, IGFBP3, IGSF1, IMMT, INO80, INPP4A,
INTS6, IPO9, IQGAP2, IST1, ITGA2, ITGA3, ITGB1, JMJD1C, JPT1, KANSL1, KAT6B, KDM5B, KIFC3, KMT2A, KMT2E, KNTC1, KRT18, KRT81, KSR1, KYNU, LAMB1, LAMC1, LANCL1, LARP1, LGR4,
LIMCH1, LMBR1, LMO7, LNX1, LOC112694756, LONP2, LPAR1, LPGAT1, LPP, LRBA, LRMDA, LRRFIP2, LTBP1, LTBP3, LTBR, LUC7L3, LYN, LYRM4, MACROD2, MAGI3, MAN1A2, MAP2K1, MAP4, MAP4K3, MAP7,
MAPK14, MBTD1, MED13, MED13L, METAP2, METTL15, METTL16, MGST3, MIA2, MICU1, MKI67, MLXIP, MMAB, MPHOSPH10, MSI2, MSN, MTA3, MTHFD1L, MUC5AC, MUC5B, MVP, MYADM, MYO10, MYO18A, MYO19,
MYO5A, MZF1, MZT2B, N4BP2L2, NBEAL1, NCOA1, NCOA6, NFAT5, NFIA, NFX1, NIPBL, NOP53, NRG1, NRP1, NSD1, NSRP1, NTN4, NUCB1, NUCKS1, NUFIP2, NUP54, OGA, OPHN1, PABPC1, PAFAH1B1,
PAPOLA, PAPPA, PAPSS2, PARD3B, PBX1, PCNX2, PDE10A, PDE1C, PDE3A, PDE4B, PDE4D, PDE6D, PDE7A, PDIA6, PDS5A, PHC3, PHF14, PHKB, PIK3CA, PITRM1, PLA2G4A, PLAUR, PLCB4, PLEC, PLEKHA5,
PLEKHA6, PLEKHA7, PMEPA1, PON2, PPFIA1, PPP1R12B, PPP1R13B, PPP1R21, PPP2R5E, PRELID2, PRKAG1, PRKCA, PRKCSH, PRKRIP1, PRPF3, PRPF4, PRPF8, PRR14L, PSD3, PSME3, PTGES2, PTGES3, PTPN12, PTPN21, PTPRF,
PTPRJ, PUM1, PUM2, R3HDM2, RAB11FIP3, RAB5A, RABGAP1L, RAP1B, RAPH1, RARRES1, RARS1, RASSF3, RB1CC1, RBFOX3, RBM39, RBM6, RBMX, RC3H1, REPS1, RERE, REV1, RFX2, RHPN2, RIC8B, RICTOR,
RIN2, RNF111, RNF216, RNF217, RNF4, RPH3AL, RPL12, RPL13A, RPL15, RPL19, RPL23, RPL28, RPL5, RPL8, RPN1, RPS11, RPS16, RPS2, RPS27A, RPS3, RPS4X, RPS6, RPS7, RPS8, RPS9,
RSL1D1, RTCB, SARS2, SCFD1, SEC11A, SECISBP2L, SENP1, SEPTIN9, SERINC5, SERPINA2, SETD5, SF3B3, SFXN1, SH3PXD2A, SH3RF2, SHANK2, SIK2, SIN3A, SKP1, SLC12A2, SLC23A1, SLC25A43, SLC35E1, SLC35F3, SLC38A10,
SLC39A11, SLC7A1, SLMAP, SLX4IP, SMAD2, SMAD3, SMG6, SMOC1, SNX14, SNX29, SNX5, SOAT1, SOCS5, SPATS2L, SPIDR, SPIRE1, SPPL3, SPRED1, SRSF4, SS18, SSH2, SSR1, ST6GAL2, STT3B, STX5,
SUCLG2, SVIL, TAF15, TAPBP, TBC1D5, TBC1D8, TBL1X, TBL1XR1, TC2N, TCF12, TDRD3, TFDP2, TFPI, TGFBR2, THRB, TLK2, TM4SF1, TM9SF3, TMCC1, TMEM117, TMEM135, TMEM44, TMEM65, TMSB10, TNIP1,
TNRC6A, TOM1L2, TOP6BL, TPD52, TPR, TPRG1, TPST1, TPT1, TPX2, TRAPPC12, TRPC4AP, TSPAN14, TTC6, TTL, TXNDC12, UBAP2, UBE2K, UGGT1, UHRF2, URI1, USP3, USP33, USP36, UTP14A, VCAN,
VEZT, VMP1, VPS13A, VPS13B, VPS13D, VSIG10, WDFY2, WRN, WWC1, XRN2, YWHAE, YWHAQ, ZBTB20, ZCCHC7, ZFAND3, ZFAND6, ZKSCAN1, ZNF146, ZNF207, ZNF280D, ZNF367, ZNF566, ZNF638, ZNF652, ZNRF3
